Genes Changed In WT Vs R6/1 Both Treated With AAV2/1-control GSE139847
Homo sapiens, Enrichr library HDSigDB Human 2021

Study: GSE139847
Set type: gene signatures collected for Huntington's disease research
Resource: https://www.hdinhd.org/

Genes (555):
ABCA7 ABI2 ABI3BP ACTN2 ACTR3B ACVR1C ACVRL1 ADAM23 ADCY1 ADCY2 ADCY5 ADGRG1 ADORA1 ADORA2A AHI1 AKAP5 ALAS2 AMOTL1 ANKRD33B ANKS1B ANO3 ANTKMT AP1S1 APOLD1 ARAP2
ARC AREL1 ARHGAP10 ARHGAP15 ARHGAP32 ARHGEF2 ARHGEF9 ARL4D ARMC1 ARMCX5-GPRASP2 ARMCX6 ARPP19 ARPP21 ASAP1 ASB11 ASPHD2 ATAD2B ATF6 ATL2 ATP11B ATP1A1 ATP2A2 ATP2B1 ATP2B2 B3GALT2
BAALC BAIAP2 BAIAP3 BBLN BHLHE40 BNIP3 BSN BTBD10 BTBD8 BTG2 CA10 CA11 CABP1 CACHD1 CACNA2D3 CACNB1 CACNB3 CACNB4 CACNG3 CADM2 CALB2 CALM1 CALM2 CALM3 CAMK1D
CAMK1G CAMK2A CAMK2B CAMK2N1 CAMK4 CAMKK1 CAMKK2 CAMKV CAP1 CAP2 CBLN1 CCN1 CCN2 CCSAP CD34 CD4 CDH9 CDK17 CDK5R2 CDKL5 CHGB CHN1 CHRM1 CHRM3 CHRM4
CIART CLN3 CLSPN CNKSR2 CNNM3 CNR1 COCH COL6A4P1 COL6A4P2 COQ10B CPLX2 CPLX3 CPNE9 CRACD CRACDL CTXN1 CTXN2 CYP26B1 DBP DCLK1 DDIT4L DDN DGKB DGKH DGKZ
DIO2 DIRAS2 DKKL1 DLGAP1 DLK1 DNAAF11 DNAJB2 DNAJC21 DOC2A DOCK3 DPF1 DPY19L1 DRD1 DRD2 DUSP1 DUSP14 DUSP6 ECE2 EFHD2 EGR1 EGR2 EGR3 ELMOD1 ENC1 EPHX4
EPOP ERBB4 ERC2 ERF ERGIC3 ERH ETV1 ETV5 EXTL1 FAM131B FAM163B FAM234A FAM43A FAM81A FAT3 FBXL16 FBXW7 FDFT1 FGFR1 FHL2 FKBP14 FMR1 FOS FOSL2 FOXP1
FST FUT9 FZD7 GAA GABRA4 GABRD GADD45A GALNT16 GALNT2 GALNTL6 GARNL3 GAS7 GASK1B GCNT2 GCNT4 GLCE GLT8D2 GNB5 GPCPD1 GPD1 GPLD1 GPM6B GPR158 GPR26 GPR83
GPRASP2 GPRIN3 GPX3 GRIA3 GRIN2A GSG1L GUCY2GP HAP1 HBA1 HBA2 HCRT HECW2 HIPK4 HIVEP2 HKDC1 HLF HM13 HMGCR HMGCS1 HMGCS2 HOMER1 HPCA HRH3 HRK HSD11B1
HTR1B HTR2A ID2 IER5 IGFBP4 IGFN1 IGSF9B INF2 INHBA INKA2 INSYN2B IRF2BP1 IRF3 IRS4 ITGA9 ITIH3 ITPKA ITPR1 IVNS1ABP JCAD JOSD1 JUNB KALRN KANK1 KCNAB1
KCNB1 KCNH1 KCNH3 KCNH4 KCNH7 KCNIP2 KCNIP3 KCNJ4 KCNK2 KCNQ3 KCNQ5 KCNV1 KCTD1 KCTD17 KCTD6 KIAA1217 KIAA1549L KIF5C KLC4 KLF10 KLF16 KLF2 KLF9 KNDC1 KRT1
KRT222 LAMP5 LATS2 LIMK2 LINGO1 LIPE LMAN2L LMO4 LPCAT4 LRRC10B LRRC8B LRRK2 LTBP3 LUZP2 LY6H LYNX1 LYNX1-SLURP2 LZTS2 LZTS3 MAGEL2 MAL2 MALAT1 MAPK1 MAPK6 MAST3
MAT2B MCTP1 MEF2C MGLL MID1 MMD MRGPRE MTPN MYL4 MYO3B MYT1L NCALD NCKAP1 NECAB1 NECAB3 NET1 NETO1 NETO2 NGEF NNAT NPAS4 NPNT NPR2 NPTN NPTXR
NPY NR1D1 NR1D2 NR4A1 NR4A2 NR4A3 NREP NRGN NRIP2 NRSN2 NTM NUMA1 NXPH3 NYNRIN OBSCN OLFM1 OLIG1 OPCML OPRD1 OPRK1 OSBPL1A OSBPL8 OTULINL PAK5 PAMR1
PATJ PCDH20 PCDH8 PCDHGB5 PCP4 PCSK2 PDE10A PDE1B PDP1 PDYN PENK PER1 PER3 PEX5L PHACTR1 PHACTR2 PHF24 PHYHIP PITPNM3 PKNOX2 PLCB1 PLCD4 PLD3 PLK2 PLK5
PLXDC1 PLXND1 PMCH PMCHL1 PMCHL2 PMEPA1 POLR2A PPP1CA PPP1R1A PPP1R9A PPP2R2A PPP2R2C PPP3CA PPP3R1 PPP4R4 PRADC1 PRICKLE1 PRKCB PRKCE PRKDC PRMT2 PRMT8 PRPSAP1 PRRT2 PRSS23
PRSS35 PSD PSD2 PTER PTK2B PTN PTPDC1 PTPN7 PTPRO PTPRT PTPRVP QTMAN R3HDM1 RAB40A RAB40AL RAB40B RAB9B RAPGEFL1 RASD2 RASGEF1A RASGEF1B RASGRP1 RASGRP2 RASL10A RASL11B
RASSF3 RBFOX1 RBFOX3 RBM28 RCN3 RDM1 RGS11 RGS14 RGS2 RGS4 RGS7 RGS7BP RGS9 RHOBTB2 RIN1 ROBO2 ROBO3 RPH3A RRAGD RSPO2 RTN4 RTN4R RXFP1 RYR1 SAMD14
SCG3 SCN4B SCO2 SCUBE1 SEC14L1 SEMA7A SEPTIN11 SEPTIN5 SEPTIN7 SERPINI1 SFMBT2 SGK1 SGTB SIK1 SIPA1L1 SKIL SLA SLC1A2 SLC24A2 SLC39A10 SLC6A11 SLC8A2 SLIT1 SLMAP SMOC1
SMOC2 SNAP25 SNN SORBS2 SORT1 SPARC SPATA2L SPINT2 SPRY2 SSTR2 ST3GAL5 ST6GAL2 ST8SIA3 STAC2 STARD8 STK32C STRN SYNDIG1L SYNPO SYNPR SYT1 SYT12 SYT16 SYT2 SYTL2
TAFA1 TBC1D30 TBC1D8 TEF TESC TEX261 THEM6 TIAM2 TIMP2 TLK1 TMEM121B TMEM130 TMEM132B TMEM255A TMOD1 TNNC1 TOMM70 TPPP3 TRAIP TRANK1 TRB TRBC1 TRBC2 TRH TRHR
TRIB1 TRIM23 TSPAN7 TSPYL5 TTC19 TTC9B TYRO3 USP2 VAT1 VIP VIPR1 VMP1 VPS29 VWA5A WASF1 WDR6 WHRN WNT9A WTIP ZBTB18 ZBTB20 ZCCHC12 ZCCHC18 ZCCHC3 ZDBF2
ZFYVE28 ZIC2 ZMAT2 ZNF219 ZNF365
